Set: PTPN13
Organism: Homo sapiens
Source: Harmonizome dataset CM4AI KOLF21J CRISPRi Gene Perturbation Atlas
Set type: gene perturbation
Association: gene-gene perturbation associations by differential expression of gene A following perturbation of gene B
Measurement: gene expression by RNA-seq
protein tyrosine phosphatase, non-receptor type 13 (APO-1/CD95 (Fas)-associated phosphatase). The protein encoded by this gene is a member of the protein tyrosine phosphatase (PTP) family. PTPs are signaling molecules that regulate a variety of cellular processes including cell growth, differentiation, mitotic cycle, and oncogenic transformation. This PTP is a large intracellular protein. It has a catalytic PTP domain at its C-terminus and two major structural domains: a region with five PDZ domains and a FERM domain that binds to plasma membrane and cytoskeletal elements. This PTP was found to interact with, and dephosphorylate, Fas receptor and IkappaBalpha through the PDZ domains. This suggests it has a role in Fas mediated programmed cell death. This PTP was also shown to interact with GTPase-activating protein, and thus may function as a regulator of Rho signaling pathways. Four alternatively spliced transcript variants, which encode distinct proteins, have been reported. [provided by RefSeq, Oct 2008] (NCBI Entrez Gene Database, 5783)

Increased expression (237):
TMEM176B, MPPED1, NT5DC4, SHBG, CYP3A43, CLIP4, NFE2, LRRK2, SLC22A24, HPR, LRRC8C-DT, SLC30A2, WFDC1, SCGB1A1, UGT1A8, SCGN, SLA2, CH25H, NPIPA7, SMIM41, SMIM36, SPAG6, ARHGAP45, ALKAL1, ERG28,
FAM161B, BMP3, TAS2R19, ST6GALNAC1, MEI1, LILRB5, EPHB3, LRRC63, SLC22A13, PERM1, DDN, HES5, CELA3B, ERAP2, NRROS, GRIA2, GYPB, KRT77, ADAT3, DLL4, MOGAT3, ASGR2, LEFTY1, RPEL1, OR2B11,
SFTPB, TRPV6, CHRNB3, ARHGEF15, PTGER3, SPAG8, C11orf86, ADAD1, MUC6, H3C3, RNF183, PCCA, TUBA4B, FOXD4L5, GTSF1, SAA4, CCR7, GJD4, GATA5, ARL14EPL, MYEOV, LHFPL7, CFAP206, CCDC9B, H1-6,
GBP6, DNMT3B, RSPH4A, IQCF1, SPDYC, TPTE, DMBX1, PLEKHG7, CFAP74, SOX1, LRRD1, TREM2, USP26, OR51G2, IL22RA1, HRH4, SIX2, CFHR3, C1orf162, PSAPL1, OR8D4, TFPI, MAP1LC3C, GGT5, ZNF436,
WEE2, BTC, CRYBB3, PRSS54, EGR3, CFAP47, CTXN2, ALOX15B, TULP2, POTEJ, KCNV1, OCM, ARL13A, MLC1, GCM2, ZNF750, TEKT1, ZMYND15, AKNAD1, CPA4, FAM209A, CDC20B, CAGE1, CEBPE, C2CD4A,
RAB5A, VWA3B, ISL1, TFAP2B, TIGIT, STAB1, SLC13A1, TMPRSS15, ANXA1, CD28, SLC25A34, MMAA, MS4A12, ZC3H11B, POU4F1, KCNA1, CCNA1, MNX1, PPP1R27, GOLGA8M, GOLGA8R, OR52N4, CRYBB2, C5orf47, GPRC5A,
MORN5, LYZ, RP1, OXER1, STOML3, CHRDL2, CD3D, HNRNPA3, ZNF646, CD27, TCEAL5, ITM2B, ZNF324, OPLAH, GLRB, PRKACB, ATG5, MED23, DOK1, FAAP24, NAALADL1, UQCC6, PSTPIP2, SLIT3, TBKBP1,
DONSON, RASAL1, AQP5, MOB1A, DPM1, CAMSAP1, PLEKHA8, PCGF1, RAB6A, BUD31, KRTDAP, MSC, CD226, SLC35D3, SCCPDH, PTCH1, ZNF385B, CREB1, LAYN, AKTIP, HBA1, FAM3D, SLC22A2, EXOC1, NOXA1,
RPL4, DDX18, DGKH, DDB1, MEGF6, SLC10A3, GAP43, FIBCD1, FLII, DPYSL3, SLC25A21, TBC1D5, AK3, USP39, ZNF181, LAPTM4B, RAB11FIP4, NINL, ZNF827, ABLIM1, ODC1, CERS6, PSEN1, NUAK1, MAZ,
THAP4, ALKBH5, XRCC1, DHX9, SMO, ALX1, MDN1, ARID4B, TMEM35A, ANKRD52, ARL17A, APOBEC3D

Decreased expression (131):
ZSWIM1, ABCA12, KCNS1, CASR, NTSR1, SP6, ADH4, CLDN18, FAM89B, RGL4, RPLP1, ZC3H11C, CENPT, NRSN1, FXYD2, ANPEP, CBR3, PADI3, A1CF, MUC5B, HES7, SPDYE12, CCNP, CBLIF, TTLL13,
VSIR, KY, MAGIX, SLC9A2, REC114, ULBP3, ABCC9, STKLD1, PARP3, AKR7L, CYP2A13, GFRA3, DGAT2L6, KCNJ10, STARD9, SUN3, GABRB1, LCN2, HKDC1, ITGAL, LAIR1, SYT4, IL12A, MAPK15, PTPN13,
AZIN2, CLEC4C, PPME1, MORN1, SYNGR3, S100A10, TIA1, PRSS35, TBC1D2B, CUL1, PPL, ATXN10, OLFML1, ZZEF1, RPL6, H2BC8, IFT38, HMOX2, MID1IP1, MYO3B, DRC3, ASB16, CDK9, PALM2AKAP2, TXN,
RAB40B, DOC2B, MED31, CPS1, PM20D2, PRKCZ, PCNX3, SPART, CDKL3, DAP, ANKRD44, ZC3HAV1, C6orf52, PPP1CB, NCALD, ARSG, OSER1, ANAPC16, PSMD11, ZNF277, H1-10, U2AF1L4, LENG8, NPAS3, C16orf89,
SIK1, LAT, GPR162, CSPG4, SCN2A, B9D1, MTCH2, GRIN2A, P3H1, UTRN, MRPS2, GAS1, RPL14, DENND2D, KIF5C, CADPS, MVD, ADAM22, CLTCL1, NUDCD2, ANTKMT, ANKRD18B, PRR5L, LETMD1, MYO9A,
SMIM12, FGF12, RAB29, EPOR, UPP1, CRYZ
